# CPC002 VCAP 6H-cgp 37157-10.0

Organism: Homo sapiens
Source: Enrichr library LINCS L1000 Chem Pert
Set type: genes differentially expressed after treatment with a drug or compound
Resource: https://clue.io/

Up-regulated or higher (11):
ADAMTS8 NRXN3 LLPH DPYSL4 WSB1 PLP2 DLEC1 CALU EPS15 TAOK2 VPS26C

Down-regulated or lower (15):
ACTL8 APRT ARSD CCDC91 CPNE6 DNAH3 EVA1B GPATCH8 H4C4 HNRNPH2 IGFBP3 KLHL21 NALF2 PIK3R3 SASH3
